# BRD-K55187425_ON-01910_HEPG2_24_h_3.33_um

Organism: Homo sapiens
Source: Harmonizome dataset LINCS L1000 CMAP Signatures of Differentially Expressed Genes for Small Molecules
Set type: small molecule perturbation
Association: gene-small molecule associations by differential expression of gene following small molecule perturbation
Measurement: gene expression by L1000 assay

Increased expression (76):
- MAPKAPK2 (MAPK activated protein kinase 2)
- MICALL1 (MICAL like 1)
- PHLDA2 (pleckstrin homology like domain family A member 2)
- TUBA4A (tubulin alpha 4a)
- SP110 (SP110 nuclear body protein)
- CCN1 (cellular communication network factor 1)
- IFRD1 (interferon related developmental regulator 1)
- MAGEA3 (MAGE family member A3)
- S100A11 (S100 calcium binding protein A11)
- DNAJB2 (DnaJ heat shock protein family (Hsp40) member B2)
- PAM (peptidylglycine alpha-amidating monooxygenase)
- FLRT2 (fibronectin leucine rich transmembrane protein 2)
- ACOT9 (acyl-CoA thioesterase 9)
- FABP4 (fatty acid binding protein 4)
- SMTN (smoothelin)
- SRRM2 (serine/arginine repetitive matrix 2)
- MT1E (metallothionein 1E)
- CASP7 (caspase 7)
- GSN (gelsolin)
- TENT5A (terminal nucleotidyltransferase 5A)
- TAX1BP3 (Tax1 binding protein 3)
- GBP1 (guanylate binding protein 1)
- MXRA7 (matrix remodeling associated 7)
- ABHD2 (abhydrolase domain containing 2, acylglycerol lipase)
- GRB10 (growth factor receptor bound protein 10)
- CSRP1 (cysteine and glycine rich protein 1)
- SRPX (sushi repeat containing protein X-linked)
- PODXL (podocalyxin like)
- RALB (RAS like proto-oncogene B)
- PFKP (phosphofructokinase, platelet)
- ITGAV (integrin subunit alpha V)
- OSBPL3 (oxysterol binding protein like 3)
- F3 (coagulation factor III, tissue factor)
- AAK1 (AP2 associated kinase 1)
- WSB2 (WD repeat and SOCS box containing 2)
- MAGEA6 (MAGE family member A6)
- TPM4 (tropomyosin 4)
- CD9 (CD9 molecule)
- MVP (major vault protein)
- ANXA3 (annexin A3)
- LAPTM4B (lysosomal protein transmembrane 4 beta)
- CXCL13 (C-X-C motif chemokine ligand 13)
- BPTF (bromodomain PHD finger transcription factor)
- SERPINE1 (serpin family E member 1)
- VAMP8 (vesicle associated membrane protein 8)
- ISG15 (ISG15 ubiquitin like modifier)
- FOSL1 (FOS like 1, AP-1 transcription factor subunit)
- BAG2 (BAG cochaperone 2)
- S100A2 (S100 calcium binding protein A2)
- CAV1 (caveolin 1)
- KIT (KIT proto-oncogene, receptor tyrosine kinase)
- MTCL1 (microtubule crosslinking factor 1)
- SAT1 (spermidine/spermine N1-acetyltransferase 1)
- SP100 (SP100 nuclear body protein)
- TOMM34 (translocase of outer mitochondrial membrane 34)
- ZFP36L1 (ZFP36 like 1 zinc finger CCCH-type)
- SOX4 (SRY-box transcription factor 4)
- MEIS1 (Meis homeobox 1)
- SNAI2 (snail family transcriptional repressor 2)
- ANKRD11 (ankyrin repeat domain 11)
- ATP2B4 (ATPase plasma membrane Ca2+ transporting 4)
- NIBAN1 (niban apoptosis regulator 1)
- CITED2 (Cbp/p300 interacting transactivator with ED-rich tail 2)
- 1060P11.3
- ARHGAP6 (Rho GTPase activating protein 6)
- MARCKSL1 (MARCKS like 1)
- G0S2 (G0/G1 switch 2)
- FHL2 (four and a half LIM domains 2)
- VNN1 (vanin 1)
- PHLDA1 (pleckstrin homology like domain family A member 1)
- MAST2 (microtubule associated serine/threonine kinase 2)
- ALCAM (activated leukocyte cell adhesion molecule)
- CLEC2B (C-type lectin domain family 2 member B)
- ZYX (zyxin)
- MAFF (MAF bZIP transcription factor F)
- LRP10 (LDL receptor related protein 10)

Decreased expression (68):
ACTR2, B3GNT1, BEX1, C5, CA1, CANX, CD200, CD36, CDH2, CDK1, CEBPA, CHMP4A, CHN2, CLU, CRIP2, EIF5A, EML4, ERBB2, ERBB3, FKBP1B, FMO5, FST, FXYD3, GALNT6, GNE,
GNG4, GPC3, HBB, HERPUD1, HMGA2, HMOX1, HSPA1A, JAM3, LGR5, LTF, MAOB, MARCHF6, MELK, MSH2, MSH6, MSMB, MSMO1, MYCL, PAH, PAPSS2, PDIA6, PGM1, PLCXD1, RNASE4, ROBO1,
RRM2, SCD, SEC22B, SERPINA3, SLC2A10, SLC5A6, SORBS3, SORL1, SPP1, TF, TFPI2, TM7SF2, TMEM97, TMPO, TNS3, TOP2A, UBE2C, XBP1
